Organism: Homo sapiens
Source: CM4AI KOLF21J CRISPRi Gene Perturbation Atlas, Harmonizome

Up-regulated genes (250):
ABCG5, ADCY4, ADGRA1, AFAP1, AJM1, AKR1B15, AKR7L, AKT3, ALLC, ALOXE3, ALPK2, ALX4, APOC2, ARX, ASGR2, ATG9B, ATP1B4, B3GNT8, BAZ2A, BIRC3, C11orf42, C12orf56, C16orf82, C2orf66, C7orf57,
C9, CACNA1S, CACNG1, CAPS, CAVIN2, CCDC38, CCDC39, CCDC69, CCDC80, CCL5, CDKN2A, CEBPE, CELF3, CFHR4, CIMIP4, CKAP2, CLEC18A, CLEC19A, CLEC1A, CLEC9A, CNGB1, CPLX3, CRACR2B, CSTPP1, CYP4F12,
CYRIB, DBH, DGKE, DIRAS2, DMTN, DNAH8, DNASE2, DRD5, DUSP9, EDDM3A, EFCAB3, EIF2S3B, ELAC2, ERICH4, ERLN, ERVFRD-1, EXOC1L, FABP12, FAM181B, FAM193A, FAM216B, FAM222B, FAM228A, FBXO34, FBXO39,
FBXW4, FFAR4, FGF10, FIG4, FOXN2, FRMPD1, GALP, GATA6, GBX2, GC, GCSAML, GPR151, GPR87, GPRIN3, GPX5, GSTM5, HBM, HCRTR2, HES4, HES5, HK3, HSD17B8, HTRA1, ICE1, IFI30,
IL15RA, IL17RD, IL18R1, IL22RA1, INO80D, ISLR2, ITGAD, ITIH2, IYD, IZUMO4, KCTD11, KIAA0825, KISS1, KL, KLF7, KLHDC3, KLHL11, KLHL31, LCN1, LCN15, LCT, LEF1, LHFPL1, LHX2, LRRC75A,
LSP1, LY6H, LY6K, MAGED4, MAIP1, MBOAT4, MFAP5, MGAT4D, MOGAT1, MRLN, MRPS14, MSANTD5, MYO16, MYOM3, NAPSA, NAT16, NKG7, NLRP6, NLRP7, NPIPA6, NPPB, NUTM2B, NWD2, NYX, OLFM4,
OPRL1, OR1C1, OR2L3, OR2T8, OR5A1, OR6N1, OTOF, OTOP1, OTOP3, PARP16, PATL2, PCDHB4, PDE6A, PFKFB1, PHTF2, PITX2, PLD4, PLSCR3, PON1, POTEA, PPP1R27, PRB4, PRR15L, PRR23A, PRR35,
PSG8, PSME3IP1, R3HDML, RBM46, RECQL4, REP15, RFX6, RHEX, RIIAD1, RLF, RNASE9, RNH1, RPA4, RSU1, RTP3, RXFP2, SAA4, SAGE1, SAMD7, SBF1, SERINC4, SERPINB13, SERPIND1, SH3TC2, SHC4,
SIRPD, SLC22A11, SLC26A1, SLC30A8, SLC35A3, SLC43A1, SLC4A1, SLC6A20, SLITRK6, SMIM22, SOWAHB, SOX18, SOX5, SPACA3, SPACA5, SPEGNB, SPTA1, SRL, SYCE2, TACR2, TAFA3, TAS2R43, TGM1, TLR10, TMDD1,
TMEM119, TMEM121, TMEM132C, TMEM212, TMEM235, TOP3A, TRAF3IP3, TTLL1, TUBB6, TULP2, TXNDC2, TYR, UBXN10, USH1G, UTF1, VAV1, VIT, VPS13A, ZC2HC1B, ZC3H12D, ZG16B, ZMAT5, ZNF560, ZNF772, ZNF80

Silenced gene: AGXT
